# CPC006 VCAP 24H-BRD-K45399554-10.0

Organism: Homo sapiens
Source: Enrichr library LINCS L1000 Chem Pert
Set type: genes differentially expressed after treatment with a drug or compound
Resource: https://clue.io/

Up-regulated or higher (51):
AASS ADH5 ARHGAP28 ASAP3 BATF BLTP1 CA12 CACYBP CBFA2T2 CDC14B CDK2 CFAP45 CHRDL1 CIZ1 CLCN7 CLPX CLTA CUL5 DBH DICER1 DLGAP1 DLGAP4 DNAJC9 DSG2 ENPP1
EP400 FBXO9 GHR GMNN GNAT1 GNB5 GPR12 HLA-DRA HNRNPA3 HSPH1 IL22RA1 INF2 ING1 ITGA8 LILRB3 LOXL1 MELK MSH6 NAXD NOTCH1 NR0B2 ST8SIA3 TBC1D1 TDRD3 TEX10
TMEM230

Down-regulated or lower (10):
ADGRE3 ADSS2 ALDH6A1 ATP9A CALY CCNC ODR4 P4HA2 SATB1 TRAM2
